Organism: Homo sapiens
Source: Enrichr library RNAseq Automatic GEO Signatures Human
Set type: genes differentially expressed between conditions of a GEO RNA-seq study

Up-regulated or higher (250):
ATG4D, TGM3, FGFR1, WEE1, ST8SIA4, LPCAT1, NEURL1B, SH3BP1, HOXC12, PRR15L, C17orf107, KIF20A, DOK6, BTG2, PRX, HES1, CSRNP1, SIVA1, MTFP1, MYO19, ILF2, CCNB2, CDK1, CFAP91, TOX3,
SLC22A3, MAGEA4, ALAS1, POC1A, CDK2, DPP4, OASL, GRAMD2A, CRTAP, FAM135B, TSPAN8, CNKSR3, PCDHB15, PITX1, UHRF1, JADE2, GTSE1, TFPI, C2orf72, CDR2L, EXO1, CDCA8, GPR27, C2CD2L, ABCA1,
NIBAN1, DYNC2I2, CCDC51, EFNA5, CCDC85A, PARP1, PCNA, VNN1, CDC25A, IGSF9, STXBP5L, ZNF788P, RMI2, ELF3, MCM5, HYAL3, ZNF687, CTXN1, DUSP5, UCK2, RACGAP1, HYLS1, KLK2, ARRDC1, TK1,
PCDHB7, DUSP4, NCAPD2, RUVBL1, CWH43, CHRM3, IDH2, CKMT1A, PCDH7, INTS3, TCEAL9, NRSN2, OSR2, NIPSNAP3A, AGFG2, LMNB1, DSC3, COX7B2, FAM131B, SOX9, EPN1, FOXM1, VEGFB, TOB1, MCM7,
TMSB4X, UBE2C, ANG, CHCHD10, BDH1, PPP1R14C, KANK2, PLEKHG6, CHDH, UGT8, NME1, CCDC74B, MMP15, ARIH2, SLC45A3, FANCI, NOVA1, NLRP2, LRRC4C, RBBP7, NSD2, NXPH4, KCNMA1, MALL, ARHGEF39,
NUAK2, USP43, ESPN, PLPP1, AURKB, DTL, CDT1, RGS3, MAOA, LRRTM3, SLC25A22, TUBA1B, CDC6, VCX, U2AF2, PLA2G4A, PLPPR1, SPAG5, SNRPB, CRACR2B, ALDH3B2, PRC1, MAP1LC3A, CHAF1A, CCNB1,
JTB, GMNN, WNT5A, ESRRA, RNPEP, SGO1, LAD1, CHCHD4, CDKN1A, FHOD1, PLEKHA6, CDC20, MTARC1, SLC44A1, COQ9, PDGFC, MCM6, KCNK1, SLC25A19, SALL2, XBP1, RRM2, GDF15, TENM2, H1-10,
FADS1, SACK1D, NEK2, RP11-326A19.5, KPNA2, PHLDA2, IRF2BP2, CCDC74A, CKS1B, MCM3, TACC3, BIRC5, LMO4, NUP210, MEX3A, OR51E1, PKMYT1, ADRA2C, NR4A2, STMN1, AEN, ADM, IER5, TMT1A, AIF1L,
LEF1, GNPAT, PPIF, ZIC2, CDKN3, MEI1, CIAO2A, MRRF, PPP1R1B, MCCC2, UBE2T, MAGEA1, COBL, PLK1, B4GALT1, HMGCS2, IMPDH1, PCDHB8, ABHD2, PHLDA3, MT2A, SHROOM1, PPP1R14BP3, REPS2, RHOB,
PNP, HOMER2, CDCA4, PEG3, MCM2, CDC42SE1, TM4SF1, FEN1, TCF19, TPX2, FUS, MCM4, CDC42EP1, GLRB, HGD, TERT, SERPINE2, UGT2B11, H2AX, CDCA7L, NT5DC2, HSPB1, GRIN1, CKMT1B, SLC43A1

Down-regulated or lower (250):
HLA-DMB, AADAT, AMOTL1, CRYBG1, IFITM2, BRWD1, ADAMTS1, DGLUCY, PTPRM, SSX2, RCAN3, SECISBP2L, TCF25, MXRA7, ACOT2, DHRS3, MANEA, SUSD4, MRI1, ZDHHC15, MAN2B2, GUCY1B1, GSTA1, APOBEC3F, SLC4A4,
HOXA13, RIMS1, SMIM3, TMEM59L, EID1, AQP3, PLK2, TCEA3, TUBG2, SPATA20, NGEF, DPYSL2, LYPD6B, ECHDC1, TCEAL3, BRINP3, BORCS7-ASMT, GAGE2E, C1QTNF6, BANK1, FAM231D, NFU1, COL4A5, RPS4Y1, DPYSL3,
SAT1, SHC3, H2AC6, MEAF6, GPR158, SCPEP1, IL36RN, ATP2B1, LEPROT, CNTN5, LACC1, IL1RN, GRIK2, VWF, SEL1L3, CTSL, DOCK3, PLXDC2, CPS1, AOC1, LRRN1, ST7, CAMK2B, CBR1, TLL1,
GRIK1, P4HA1, COL6A1, GASK1B, BAG2, SH3BGRL, CAMK2N1, SLC9A7, ARID5A, LCP1, HACL1, GNA12, FBLN2, PCNX4, SULT1A1, COL6A2, CD302, EYA2, TSTD1, ACBD4, BNIP3L, SPECC1, IGIP, KIF3C, CD274,
RNF150, RGS2, MAGEC2, SYNE1, ABAT, PPM1E, ETV1, CH507-42P11.8, H4C8, FRAS1, EFS, H2AJ, GREB1, PARP8, UGT2B17, MAP1B, EIF4A2, PRPH, SLC34A3, GALK1, PLGRKT, NLGN4X, OPLAH, ISYNA1, ACY1,
BMERB1, CADM1, VSTM2L, TGFA, OR51E2, TMEM50B, RLN1, QNG1, HLA-B, GSTM3, CAVIN1, RTN1, LIMD2, TWIST1, MTHFD2L, DAB1, VCY1B, PDE10A, ACSL4, SMO, HLA-DQB1, BMX, SOHLH2, VIM, CH507-9B2.3,
UPK3A, MID1, VAMP7, PPP2R2A, RB1, AGR2, CANX, NRIP1, MAPRE2, CAPN5, CDH3, COL12A1, PYROXD2, CHMP2A, ADGRG6, NCDN, PABPC5, TBC1D4, PCDH11Y, DTNA, CTSF, SLC22A17, CCNDBP1, KLHL13, BOK,
CBLN2, AHR, GPR63, MAN2C1, MCMDC2, TTC3, ENOSF1, MINDY1, TFF3, MKNK2, OPTN, TUBA1A, MBNL2, SCD5, SSX2B, QKI, PGR, KCNJ3, PLAAT3, WDR72, DSC2, PDE9A, FUCA2, SNAP91, CYTH3,
H2BC5, SLC22A10, NEFL, NIPAL2, NAALAD2, HSPB8, RETSAT, RLN2, TESC, SORL1, GRK1, MAF, LGALS3BP, ZNF608, SLC25A16, NTS, HENMT1, GAS1, FOXN3, COL26A1, PARP10, GLUD1, RELN, INHBB, HSD17B11,
DSEL, COL5A2, DNAJC15, PIGP, HEXA, ZBTB43, RAB6A, PCDH11X, DHRS7, TMEM45B, CERK, MT1G, MYO5A, PTPN20, PAGE1, SERPINH1, CTAG2, ISG20, PTPN21, CCN3, ACKR3, TASOR, FBLIM1, VCY, ABCG1

Set: Identification Rb Loss-Induced Prostate GSE94863 1
Study: GSE94863
